Gene list: CRCGN015_MCF10A_48H:J04
Species: Homo sapiens
Database: Harmonizome dataset Carcinogenome Chemical Perturbation Carcinogenicity Signatures
Description: vinyl toluene 99.96 um perturbation at 48 h in MCF10A (Carcinogenome)
Set type: small molecule perturbation
Association: gene-small molecule perturbation associations by differential expression of gene following small molecule perturbation
Measurement: gene expression by L1000 assay

Increased expression (12):
PACSIN3, PLCB3, BTK, MSRA, SLC47A1, SNTA1, HOXC10, IPO13, RRP12, DCAF10, FABP3, PKD2L1

Decreased expression (9):
CCNB1, MT2A, EIF5, GRN, ARL14, GLOD4, PLK2, ZBTB35, CIB1
